# CPC009 MCF7 6H-BRD-K84762162-10.0

Organism: Homo sapiens
Source: Enrichr library LINCS L1000 Chem Pert
Set type: genes differentially expressed after treatment with a drug or compound
Resource: https://clue.io/

Up-regulated or higher (63):
- SLC22A1 (solute carrier family 22 member 1)
- PODXL (podocalyxin like)
- SERPINB3 (serpin family B member 3)
- MCTP1 (multiple C2 and transmembrane domain containing 1)
- ATP2A3 (ATPase sarcoplasmic/endoplasmic reticulum Ca2+ transporting 3)
- CSF2RA (colony stimulating factor 2 receptor subunit alpha)
- NUDT21 (nudix hydrolase 21)
- PLXNB1 (plexin B1)
- ASGR2 (asialoglycoprotein receptor 2)
- ACSF2 (acyl-CoA synthetase family member 2)
- SLC30A10 (solute carrier family 30 member 10)
- PTPRJ (protein tyrosine phosphatase receptor type J)
- JPT2 (Jupiter microtubule associated homolog 2)
- GATA3 (GATA binding protein 3)
- PLXDC1 (plexin domain containing 1)
- SPPL2B (signal peptide peptidase like 2B)
- GPAA1 (glycosylphosphatidylinositol anchor attachment 1)
- KCNK1 (potassium two pore domain channel subfamily K member 1)
- DTNB (dystrobrevin beta)
- ELAVL2 (ELAV like RNA binding protein 2)
- SRPK3 (SRSF protein kinase 3)
- TEX41 (testis expressed 41)
- GAPDH (glyceraldehyde-3-phosphate dehydrogenase)
- CASP10 (caspase 10)
- DDB2 (damage specific DNA binding protein 2)
- AKR1C1 (aldo-keto reductase family 1 member C1)
- ARL8B (ARF like GTPase 8B)
- SLC38A6 (solute carrier family 38 member 6)
- TNFAIP8 (TNF alpha induced protein 8)
- AKR1B1 (aldo-keto reductase family 1 member B)
- FAH (fumarylacetoacetate hydrolase)
- ACAA2 (acetyl-CoA acyltransferase 2)
- COLQ (collagen like tail subunit of asymmetric acetylcholinesterase)
- EHD3 (EH domain containing 3)
- ATRX (ATRX chromatin remodeler)
- MAT2A (methionine adenosyltransferase 2A)
- APOE (apolipoprotein E)
- LOXL1 (lysyl oxidase like 1)
- ABHD2 (abhydrolase domain containing 2, acylglycerol lipase)
- NR1H2 (nuclear receptor subfamily 1 group H member 2)
- CHMP1B (charged multivesicular body protein 1B)
- SLC29A1 (solute carrier family 29 member 1 (Augustine blood group))
- ENC1 (ectodermal-neural cortex 1)
- ADAP1 (ArfGAP with dual PH domains 1)
- SH3BP5 (SH3 domain binding protein 5)
- UBQLN2 (ubiquilin 2)
- GNL3L (G protein nucleolar 3 like)
- STXBP1 (syntaxin binding protein 1)
- ARL4A (ARF like GTPase 4A)
- CCNH (cyclin H)
- CREM (cAMP responsive element modulator)
- ACTB (actin beta)
- FMO2 (flavin containing dimethylaniline monoxygenase 2)
- PLSCR2 (phospholipid scramblase 2)
- SULT1E1 (sulfotransferase family 1E member 1)
- ELOVL6 (ELOVL fatty acid elongase 6)
- POLR3F (RNA polymerase III subunit F)
- GDF10 (growth differentiation factor 10)
- BCR (BCR activator of RhoGEF and GTPase)
- NOSIP (nitric oxide synthase interacting protein)
- RNASEH2A (ribonuclease H2 subunit A)
- SNAPC3 (small nuclear RNA activating complex polypeptide 3)
- APOC4 (apolipoprotein C4)

Down-regulated or lower (59):
SMYD3, CLTA, CUL9, FAM234B, ELF5, SMNDC1, DPF2, HNRNPR, USP6NL, ANKMY1, DCAF8, CEP104, ATXN2L, HOXB8, DMWD, PTBP2, RFX5, AFF1, TAOK2, COCH, CDC14A, APOE, ELK4, GPX1, PRKACA,
CHM, ICAM2, GM2A, ALDH18A1, PRDM16, BCAR3, CLPP, IPO13, CES2, ABCA6, XK, NRIP3, ACRV1, TJP1, IGFBP1, CACNG4, HDC, CD7, NCR1, AGXT, AAGAB, ANAPC5, BUB1, ST3GAL5, EPB41L1,
CD33, HEMK1, CIZ1, ADD3, BAIAP3, INTS9, COPZ2, BEX4, EPOR
